# Analysis-Identified Crnde Maintaining Tube GSE141126 1

Organism: Homo sapiens
Source: Enrichr library RNAseq Automatic GEO Signatures Human
Set type: genes differentially expressed between conditions of a GEO RNA-seq study

Up-regulated or higher (250):
TSEN2, KLHL3, RGS4, FBP1, APLN, TRIB2, GIMAP1, AP4B1, POP1, SRSF7, WDCP, CYRIA, NYNRIN, PAPPA, AHNAK2, TNFRSF11A, RP11-15K19.2, LIMS3, PMP22, STEAP2, RRP1B, RP11-571F15.2, COL3A1, AMD1, ALDH1B1,
FJX1, RNF144B, TBC1D30, TMEM50B, C1orf226, OVOS2P, ATP1B4, NSD1, PRICKLE1, E2F8, NOL4L, CDCA7, NDUFA8, RPEP4, GEMIN5, CERT1, EPB41L5, MYCBP, JADE2, ULK4P1, FAR2, ABLIM3, DNAJB4, KRT18, THSD1,
NUDT4, SLC5A3, LEO1, HNRNPR, MPZL2, KCNAB1, RANBP6, GCNT1, ZNF521, KLHL11, PTGER4, LPCAT1, HDAC1, BMP4, GPATCH4, PRUNE2, MRPL35, MRPL17, FOXO1, ERCC6, POLR1B, RAB11A, KRT80, STXBP4, DNMBP,
PXN, CCNE2, ODAD2, SPTLC2, GAB3, HACD3, EXOSC2, PRSS23, FZD8, SKP2, TYMS, PARP12, MGAT4A, PPIL1, FAT4, GRB14, LIMA1, DAPK1, SCML2, LOXL1, SPAAR, NASP, SLC29A1, POLR1G, RPL34P21,
STEAP1, URB2, SNRPD1, CD274, FLRT2, PNN, ZNF287, RNF145, CABLES1, HOXA3, ZNF792, EEIG2, CAVIN2, RRP8, H2AZP4, SERF1A, VAMP8, ATP2B4, CASP2, MAP2K6, LPAL2, PCNA, PALMD, ZNF45, CGNL1,
KCTD12, THEM4, ABHD17C, ZNF445, PXMP4, SSBP3, BEND3, RP11-65B7.2, MDN1, MCM10, SUFU, MYLIP, B3GNT5, CXADR, GINS2, TRANK1, ZNF169, NF2, DNAH8, OAS1, SPTAN1, CTDSPL, SETD6, ALDH7A1, POLR1E,
DCAKD, RALGPS2, SMAD6, RLIMP1, ZBTB9, TRAM2, ZBTB18, ENC1, JPT1, TRIM34, PLIN4, EXOSC9, XPO4, ENG, TBX18, LHX6, OTUD3, MEST, ST3GAL5, VCL, EIF4E2, NCBP2, HTR1B, FIGN, WDR3,
RP11-603K19.1, PYURF, C11orf98, SERPINB9, CTB-167G5.6, RP11-386I14.2, SNTB2, NHSL2, NR2F2, EML1, GLCE, ZEB2, RP11-646I6.3, SAMD5, IL18BP, SMAD7, ZCCHC3, CLDN11, MRTO4, CEP126, MGAT5, RUNX1T1, PLSCR4, MCM4, CLEC14A,
FAM43A, TLE4, EMP1, NREP, NOP2, RAB30, PPP1R3C, MLEC, FBF1, GEMIN4, GPAM, TNIK, MCM3, GSE1, MRPS26, DIXDC1, ZNF589, AMOTL1, GABRE, ACER3, PARP4, ABCC1, SMURF2, ITGAE, RP11-320L11.2,
CTPS1, KSR2, EFNA5, AHNAK, RAB3D, UBTF, SHE, HELLS, MSH6, ARSJ, PTPRE, MTHFD1, NEFH, IL33R, MMP16, NFIA, ZMYM3, LDHA, ANGPT1, ZC3HAV1, PPARGC1B, ELOVL6, ADGRG6, PMEPA1, DYNLT5

Down-regulated or lower (250):
CD55 PLIN2 DNAJB9 RAPGEF1 SLC25A20 AARS1 SLC31A1 NFKBIZ CCL20 STC2 CEBPB CPEB4 SHMT2 CPT1A EID3 SQLE HDAC9 MYO1E GCLM ATF3 MXD1 CCSER1 SQSTM1 TRIM16 NFKB2
HLX MARS1 ALDH1L2 GOT1 KLF9 NIBAN1 TYRP1 ANKRD11 PSPH MTHFD2 NEDD4L SYNM H2BC26 E2F7 PODXL UFM1 TNFSF18 STC1 ERBIN VGLL4 IL4I1 TGIF1 KCTD16 CNST GPX8
PHGDH SREBF1 RASD1 PLEKHO1 FAM91A1 TRIB3 INSIG1 PIM1 P2RX4 KLHL21 KITLG TUBE1 SNX9 DDR2 F3 TMEM140 SRXN1 ERN1 CXCL8 MBNL1 RFLNB NFIL3 COXFA4L2 LRRFIP2 TMEM268
FBXO32 MACO1 ZEB1 SLC7A1 ADAM17 ABHD4 TARS1 HMOX1 XPOT C17orf107 JDP2 UBE2J1 ETS1 ADAMTS4 MYEOV PRNP TMEFF1 ST3GAL6 STING1 OGFRL1 GDF15 MAFG CREBRF KCNJ2 SC5D
SLC38A1 ATP8B1 TANC1 NEMP1 BLTP3A LPIN1 DGKD YARS1 CALCRL IDI1 SLC7A11 SLC6A9 NEDD9 STARD4 LYSMD3 CHAC1 ASNS FLCN TSC22D3 DDIT3 MEF2C IL4R IFNGR1 HMGXB3 RHOBTB3
UBC FLT1 TNPO1 PEDS1-UBE2V1 ACSL3 CEBPG SPAG9 PNPLA8 ANO6 MALL PHACTR2 C1orf198 BEST1 KLF4 IRAK2 TXNRD1 MAP2 ITGA10 RP11-443P15.2 ARMCX1 UACA MRNIP BCL6 CNKSR3 ADM2
SERINC1 STOM SLC39A14 GRPEL2 LURAP1L ARL4C OSGIN1 MSMO1 PMAIP1 SLC7A5 SPRY4 ERFE FABP4 GARS1 CCPG1 ELL2 SLC3A2 PPP1R15A IFRD1 ESM1 HKDC1 SYNE3 IPMK LINC02693 SLC12A2
GAS2L3 DEPP1 ATP1B1 SEMA6D ZC3H12C CYP51A1 RDX MYO1D CSF1 LDLR NEU1 DIAPH2 KLF11 BCAP29 VEGFA HECW2 CARS1 TMEM154 RIPK2 TMEM135 RNF122 SLC1A5 RRAGC KLF6 FNIP1
SSH1 CCNL1 GPR176 RGCC RIT1 ZNF697 PIK3R1 ANGPTL4 KMT5A PDE7B CTH DHCR7 SAV1 ATF4 NARS1 HERPUD1 GPT2 MYCT1 ZNF281 GTPBP2 NAV3 INPP5A ZCCHC8 HSPA13 TBC1D4
PCK2 LOX SREBF2 CLCN6 MEF2A RDH11 XBP1 PSAT1 SELE PICALM AKAP12 ETS2 NR4A1 TRIM2 NPC1 TNIP1 SLC1A4 ABCB1 SESN2 KLF3 NAV2 KLHL24 DDIT4 DUSP5 KCNT2

Study: GSE141126
